HBP1
Homo sapiens, CM4AI KOLF21J CRISPRi Gene Perturbation Atlas, Harmonizome

Up-regulated genes (251):
AANAT, ABCD2, ACSL6, ACSM1, ACSM5, ADAM7, ADAMTS10, ADAMTS14, ADH1A, ADH1B, ADRB2, AICDA, ALOX12B, AMN, APOBEC1, ARL14EPL, ARMS2, ATOH8, B4GALT2, BTG4, BZW1, C11orf87, C13orf46, C1QL2, C22orf42,
C8G, CABLES2, CABP5, CALCA, CAND2, CAPS, CBX8, CBY2, CCDC13, CCDC42, CCDC50, CCDC97, CD4, CD80, CEMP1, CENPQ, CFAP263, CFP, CHD5, CIB3, CIMIP6, CIT, CLDN18, CMTM5, COX8C,
COXFA4L2, CRYGB, CSNK2A1, CTAGE4, CYP2C19, DBT, DCAF12L2, DDX18, DMRT1, DNAH6, DNASE1L2, DPY19L4, EBF2, ENPP1, ENPP6, EXOC3L1, FAM186B, FAM221B, FARSB, FGF21, FGFBP2, FGG, FMO3, FNDC8, FRG2C,
GALNTL5, GALR3, GATA2, GDNF, GGCT, GJA3, GNG2, GOLGA8N, GPR179, GPR55, GRM6, GYPE, HBG2, HCN2, HES7, HHATL, HPX, IGIP, IL17B, IL19, IL3RA, INPPL1, ISL1, ISLR, ITGA10,
ITGB3, ITGB7, ITIH2, ITPKC, KHDC1, KIF13B, KIF4B, KLHDC1, KLHL1, KRT222, LGALS4, LHX5, LPO, LRRIQ4, LTB, LY6G6C, LY6K, LYSMD4, MAGEA12, MAJIN, MBOAT1, MFAP5, MMD2, MMP13, MORN5,
MTARC1, MTCL1, NANOGNB, NATD1, NBPF1, NCF1, NHLRC4, NIBAN3, NPHS2, NPIPB8, NPL, OOSP1, OR10G3, OR13A1, OR2F1, OR56A1, OR56B1, OR9A2, PABPN1L, PASD1, PCDHA2, PCDHB9, PDSS2, PDYN, PFKFB2,
PLEKHH1, PNMA5, POTEI, POU2AF2, PPP1R21, PRAP1, PRB4, PRKAG3, PRKCE, PRM3, PRODH, PRSS21, PRTN3, PSIP1, PSKH2, PSMA8, PSRC1, PTBP3, PYM1, QARS1, QRFP, RAB44, RASGRP3, RASSF6, RAX,
RBM24, RHOJ, RNASE9, RNF133, RNF168, RPL36A, RPS13, RSPO3, RTBDN, RTL5, SCAND3, SERPINB2, SERPINC1, SERTM2, SETSIP, SH3BGRL, SH3TC1, SIX1, SLC16A8, SLC17A8, SLC22A5, SLC2A2, SLC38A3, SLC39A12, SLC6A7,
SLC71A1, SLC7A6OS, SLC8A3, SLURP2, SMPD3, SNAP23, SOWAHB, SOX15, SPACDR, SPATA6, SPATS1, SPINK14, ST18, SYCP2, TAF7L, TAS2R13, TBX20, TDRD6, TEKTL1, TEX55, TGM5, TLCD5, TLDC2, TMEM176B, TMEM182,
TMEM190, TMEM209, TMEM52B, TMPRSS4, TNIP3, TNNI3, TPMT, TPPP2, TRIM33, TRIM41, TTBK1, TTC36, TTLL2, TTLL6, TUBB1, UBE3B, VPS11, WDSUB1, WFDC9, WNT7A, YWHAE, ZC3H12D, ZFP92, ZNF648, ZNF679,
ZPLD1
